CPD001 MCF7 6H-thioproperazine dimesylate-10.0
Homo sapiens, Enrichr library LINCS L1000 Chem Pert

Set type: genes differentially expressed after treatment with a drug or compound
Resource: https://clue.io/

Up-regulated or higher (18):
ADA, ANKRA2, ASMT, BATF, CBFA2T2, CD164, CLDN7, CYFIP1, DIPK2B, DLK2, EPHA7, ERBIN, G3BP1, NSUN5P1, PEA15, PIGF, PON1, PURA

Down-regulated or lower (19):
ADAM17, ANXA2P1, ANXA2P2, ARRB2, ATP2B2, CDK19, CEP76, CFLAR, COPZ1, CYP2A7P1, DKFZP434A062, ESR1, HTR2C, KRT31, LAMC3, PEX11A, PPP2R5D, RETREG2, TXNRD1
